Organism: Homo sapiens
Source: Enrichr library RNAseq Automatic GEO Signatures Human
Set type: genes differentially expressed between conditions of a GEO RNA-seq study

Up-regulated or higher (250):
PAGE1, H2AC6, CD109, ZBTB5, PIM3, SLC25A36, DHRS7, SPRED1, GALNT7, ZBTB45P1, MZT1, PTAR1, RPSAP26, GLRB, MATCAP2, KRT8P39, ZNF72BP, CT45A5, CNTF, PMF1-BGLAP, TNFRSF11A, PDIK1L, BOLA3P3, ACTR3BP2, MED30,
SMIM11, MAD2L1BP, SMAD4, H3C13, SNX10, SMIM13, AC074117.13, NEMP1, RP11-537I16.2, OBSCN, PPP1R12C, UBE2FP1, OR2C3, DCLRE1C, COL7A1, DUSP12, CTD-2132N18.3, GAGE1, AC007192.4, RPS9, XX-FW81066F1.2, PIK3CB, TATDN2P2, ARMCX6, CREBZF,
HNRNPA3, RP11-814E24.3, H3C1, LMAN2L, AC105052.1, RAB30, CTB-63M22.1, TMEM134, LIFR, RMND5A, INO80B, GNAT3, CXCL11, SLC38A9, BMS1P16, UQCC3, MAPK14, TMEM250, GUF1, DYNLL2, RP11-458D21.5, H3C15, ATP7B, RP11-587D21.1, P2RY12,
RMND1, ANKRD20A7P, RPS21, IFNA21, COL12A1, RP11-45M22.4, RP3-437C15.1, GTF2H2C_2, ALG10, H2AC17, PRMT9, FPGT, GS1-114I9.3, AK4, CTD-2192J16.24, TGIF2-RAB5IF, RP11-1275J23.3, PTGR3, RPS25, AC092651.1, PEDS1-UBE2V1, SLC26A10P, PPEF2, SCRIB, RPLP2,
RP11-619A10.1, CENPA, WDR74, RPL9, NTHL1, OGFR, MAGEA2B, IL2RA, MEX3C, STARD3NL, RP11-572P18.1, TM9SF1, RAB24, PMS2P4, AJM1, WASH2P, PYURF, H2AC19, H2AC14, TNS3, H4C2, TMX3, SLC7A2, CH17-258A22.4, OIP5,
KLHL23, CTD-2554C21.1, GSTA3, GTF2IP4, ZNF783, GNAL, XK, CTD-2583A14.10, H4C11, LRRC40, MAPK9, FKBP2, ZGPAT, PMS2, CKS2, RP11-126O22.8, RP11-632K20.2, PCMTD2, SNX11, TMEM208, AC024937.6, LDHAP4, ARL14EPL, H2AC21, RP11-61N20.3,
RP11-350E12.5, AJUBA, ATXN7L3B, SESN3, PAQR3, RP11-134F2.8, GJD3, RBMS2P1, GSTT1, AC009302.2, UQCC4, IKBKGP1, H2BP2, RP11-570P14.1, H2AZ1, RP11-212P7.1, PTTG1IP, H4C16, RAB27B, BIVM, RP11-206L10.8, SOX4, H4C14, NIBAN2, SLC38A10,
TLCD4, TARBP1, HSFX1, MFAP3, RP11-270C12.3, NRSN1, H2AC4, CABLES1, EGLN2, ELAC1, UCK1, RP11-886H22.1, PLEKHF2, AC019097.7, H2AC7, H4C5, MCTP1, EIF3FP3, EPOP, RPL7P1, CD302, RGPD2, NADK2, ZNF316, RP11-1012A1.7,
LOC102724560, RP11-347C12.3, SNTB1, RP11-863K10.4, WDR35, PWP2, EML3, NUTM2A, ZNF24, CPT1B, MRPL53, ARMC10, IER3IP1, RP11-146N23.1, PIN1, CHST10, PYGB, AC007325.4, CH17-478G19.2, HS3ST2, GIPC1, RPL7P9, RP11-126O22.6, CTD-2192J16.17, LAMTOR2,
MMP23B, RPL12P16, WASF1P1, PTGES2, RP11-574F21.3, NDUFC2, ATG101, CCT6A3P, SRP9P1, GOLGA2P10, OR51G2, SLC25A5P1, SGPP1, TMEM168, EEF1E1, EIF4HP1, METTL15P3, ENGASE, UBE2SP1, H3C14, PKD1P5, GATD3, PARP12, KRT8P36, SCARA3

Down-regulated or lower (250):
COX6C, MAB21L3, CPLX3, RAB43P1, BCL7A, RPL23AP60, RP11-299H22.3, BLOC1S5-TXNDC5, DCAF13P1, RPL23AP49, XXBAC-BPG111L9.8, ERC2, COX7C, LCNL1, MED12L, MAGEA2, SMIM11B, LPAR5, PRAF2, CTD-3092A11.1, CH17-431G21.1, BMPR1AP1, LGALS3BP, UBD, RPL18AP3,
RPL23AP12, RP11-422P24.9, RPL36A-HNRNPH2, RP11-673C5.1, CGB2, CBX1P3, NRXN2, RP11-631M6.2, RP11-798K23.3, TMED7-TICAM2, ZNF883, DTX3, GABRP, HIF1A, ASTN2, PPIAP22, RP1-241P17.4, SPTLC3, RPS3AP44, TREH, MUC6, NUS1P1, MROH5, SHISAL2A, GOLGA6D,
RBPJP2, MIPOL1, FOLR1, CD68, GOLGA8O, EIF5AL1, SLC16A6P1, KRT8P10, RPL23AP7, XAF1, C19orf33, CTD-2017C7.3, H2BP1, RP11-578F21.4, AC027682.1, POLR2J4, RP11-15H20.8, LGALS9B, MPPED1, MUC13, RPAP2, RP11-624D20.1, ARHGAP19-SLIT1, RP11-321E2.2, ZNF541,
RP11-98J23.1, DTX1, RPL12P10, TSPAN18, AC010980.2, SLC34A1, FRK, SCGB3A2, OR11L1, TRIM64EP, ITIH4, SLC25A4, RP11-328C8.2, ASB2, RP11-159J3.1, SCD5, FOXB1, RP13-492C18.2, ANKRD26P1, CUX2, CTC-429P9.4, CH17-13I23.1, MKI67P1, CTD-2192J16.22, DCAF13P2,
ABO, RP11-424E7.6, TENT5C, TCHH, AC104534.3, KCNJ5, ANKRD19P, ZNF423, RP5-1021I20.4, SH2D2A, RPL5P17, RP11-468E2.2, RP11-641D5.1, LCE4A, AGAP14P, RPL23AP42, RPL12P42, ATP5F1AP10, PIK3R2, TAF10, RP11-16F15.4, CTB-134H23.2, AC007163.1, CH17-385C13.2, KRT40,
RANP1, FIBCD1, EEF1A1P29, FBLN5, RP11-217O12.1, ASB15, DNM1P47, CTD-3020H12.3, CPLX2, IFFO2, OR4K6P, RP11-864N7.2, RP11-83J16.1, RP1-128O3.6, ZNF471, TUBBP10, ADAMTS7P1, CTD-2207O23.3, KIAA1328, WASHC2FP, MT-ATP8, IER3, ASGR2, COL8A1, RP11-327P2.7,
NACA4P, AP000304.12, CRNN, PRRG3, CACNA1D, C5orf63, RP11-678L1.1, RP11-69H14.9, RP11-75L1.2, SUMO1P3, RP11-452D2.2, SAMD11, APOBEC3C, RP11-32B5.1, RP11-667F9.1, TRAF1, LYPD3, SYT5, RP11-420H19.3, NPHP3-ACAD11, HNRNPA3P6, BAHCC1, RPL12P8, ZDHHC21, CCDC169-SOHLH2,
SLC22A3, RCN1P2, ST14, CRACDL, CASR, TPP1, RP13-104F24.1, SPINK9, ISL1, GUSBP3, ITIH3, RPL23AP55, LRIT3, ABC13-47488600E17.1, TCEAL9, CIMIP2A, SPP1, RPL23AP66, RP11-457I16.4, SOD2, F2RL2, CH17-260O16.1, RPL7AP6, RP11-345J4.3, VIM2P,
FAM27E2, ZNF444, SRRM1P3, RP11-432M8.5, CTD-2651B20.4, MMP10, NUTM2E, RP11-630I5.1, HMGB3P27, ZNF322P1, RAET1E, ADAMTS6, RPL12P28, RP11-111F16.2, RP11-12A20.6, GOLGA8F, GPR87, TMEM182, MUC5AC, GOLGA8R, PRSS45P, RP1-121G13.3, HOXB13, MYH6, RP11-336F14.1,
SELPLG, ST13P15, TBC1D8B, EEF1A1P10, TECRP1, TAC4, MUC12, SRRM4, TFPI, IGFBP5, ISOC2, SMN1, SNRNP27, RPL23AP35, SNX22, TNFAIP6, ABHD14B, NPM1P27, CTA-85E5.6, GPC5, PRH1-PRR4, RP1-130L23.1, RWDD1, AC073264.10, AKR1C1

Gene list: Over-Expressing Cenh3 Cenp-A S3 GSE42951 1
Study: GSE42951
